# CDX1

Organism: Homo sapiens
Source: Harmonizome dataset CM4AI KOLF21J CRISPRi Gene Perturbation Atlas
Set type: gene perturbation
Association: gene-gene perturbation associations by differential expression of gene A following perturbation of gene B
Measurement: gene expression by RNA-seq

caudal type homeobox 1. This gene is a member of the caudal-related homeobox transcription factor gene family. The encoded DNA-binding protein regulates intestine-specific gene expression and enterocyte differentiation. It has been shown to induce expression of the intestinal alkaline phosphatase gene, and inhibit beta-catenin/T-cell factor transcriptional activity. [provided by RefSeq, Jul 2008] (NCBI Entrez Gene Database, 1044)

Increased expression (247):
SNAI2, BARX2, KCNN4, F2RL2, DHRS9, ISM2, SELPLG, ZNF492, WT1, POSTN, MST1, KCNE4, KCNH3, GALR3, IRAG2, GPR149, UFSP1, ART1, CIMIP4, H4C11, BHLHE40, C1orf146, FSCN2, GMFG, CHRND,
TMEM72, LRRC10B, TRPV5, EXOC1L, CIMAP1D, LIPN, NANOS2, OR2AG1, RSPO1, C8orf90, CDKN2B, FOXR1, LYVE1, CD68, CRX, TTLL2, SP5, SPACA3, ITIH6, LVRN, ABCA6, CYP4A22, NR4A3, IL23R, KRTAP4-9,
CLEC14A, CIITA, DLL4, SPATA31H1, S100A5, PNOC, WNT8B, MISP, MUC21, LOC124901872, PCDHA8, MRC1, LAX1, CCN4, MOV10L1, LGSN, GDF9, LRRC73, IL7R, C9, CCR3, GJD2, JAML, LY6K, OR51M1,
G6PC1, PMIS2, MSANTD5, ASB11, FRG2C, SPRR2A, SLC1A7, ADRB1, TSPAN1, PRR4, MYOT, C1QTNF9, ZNF280A, PRB4, DTHD1, ARMH2, PCDHA3, NKX3-2, CYP26C1, GPR75, ZNF593OS, TRIM60, NXPE2, GZMM, GDF10,
BHLHA9, ULBP1, PTP4A1, H2BW2, CATSPER3, CBLN3, ZSWIM2, NYAP2, SOST, SPRN, ARR3, CLRN2, CTAGE9, CAMK2A, ADAM2, HMGCS2, SPINK9, PAGE2, APOC2, SMR3A, AQP9, UBQLNL, RORC, KRT14, CPA3,
TFAP2A, TMEM132E, HAMP, SLC13A2, KCNA6, CERKL, HSD17B13, SHISA8, KLK15, CYP2D6, LRRC25, LY6G6D, CAPSL, SERPINB3, C1orf185, DRC1, LY6G6C, FOXS1, NLRP14, CSF1R, TMPPE, FBXO47, ANTXRL, PTPN22, LCNL1,
ITGAX, B4GALNT1, VAV1, NT5C1A, CD27, RGS4, ITGAM, PDCD1, NLRP6, CHRDL2, ALLC, FAM25G, STMND1, SSX1, ABCA10, CMPK2, ABCD2, OR2V1, PPEF2, AQP10, SNTN, BANF2, ANKRD33, NLRP8, LOXL4,
CLCNKB, LRRC38, IRX4, RBP4, TOPAZ1, ICAM2, SLFN12L, C1QTNF7, GPR183, TMEM213, RUNDC3A, MNS1, PPP1R16B, UFC1, AK3, PTPN14, NR1D1, MOSPD2, REEP5, ZFHX3, FAM184A, NEIL3, SEPTIN4, ECPAS, HNRNPLL,
AGGF1, ATP6V0D1, KNL1, FAM194C, FLII, LTB4R2, SHISA3, THOC3, MCRS1, PMEL, RAPGEF6, NOD2, NR1H4, RNF152, RPL8, RASEF, TTC9, MEX3B, CD4, GATB, TRIM16, LAGE3, PCDHA13, TAC3, CATSPERD,
DNAH10, SGSM1, RASSF6, PLAC1, CPLX1, DAPK1, CACHD1, UQCRC1, IGSF21, C1orf159, EML6, CCDC110, KIF1C, C14orf119, AASDHPPT, LEMD2, STIM2, ITSN1, TMC6, DYSF, CHST13, SAYSD1

Decreased expression (96):
- ERAS (ES cell expressed Ras)
- GCKR (glucokinase regulator)
- GAB3 (GRB2 associated binding protein 3)
- IGFL4 (IGF like family member 4)
- NRSN1 (neurensin 1)
- FBXL22 (F-box and leucine rich repeat protein 22)
- TBX10 (T-box transcription factor 10)
- ADAMTSL2 (ADAMTS like 2)
- CLCNKA (chloride voltage-gated channel Ka)
- CYP4F12 (cytochrome P450 family 4 subfamily F member 12)
- SCN3A (sodium voltage-gated channel alpha subunit 3)
- LPAR5 (lysophosphatidic acid receptor 5)
- SLCO1C1 (solute carrier organic anion transporter family member 1C1)
- KIF12 (kinesin family member 12)
- SPHK1 (sphingosine kinase 1)
- NXPH4 (neurexophilin 4)
- RNASE1 (ribonuclease A family member 1, pancreatic)
- NPAP1 (nuclear pore associated protein 1)
- HRG (histidine rich glycoprotein)
- USP50 (ubiquitin specific peptidase 50)
- CD226 (CD226 molecule)
- LCN15 (lipocalin 15)
- PSD2 (pleckstrin and Sec7 domain containing 2)
- SUSD2 (sushi domain containing 2)
- TRIM55 (tripartite motif containing 55)
- SPATA9 (spermatogenesis associated 9)
- PDF (peptide deformylase, mitochondrial)
- RSPH4A (radial spoke head component 4A)
- CAPN9 (calpain 9)
- TSGA13 (testis specific 13)
- SEPTIN12 (septin 12)
- CNR2 (cannabinoid receptor 2)
- FAM163A (family with sequence similarity 163 member A)
- SFTA2 (surfactant associated 2)
- CABP4 (calcium binding protein 4)
- MTTP (microsomal triglyceride transfer protein)
- TMEM40 (transmembrane protein 40)
- SEL1L2 (SEL1L2 adaptor subunit of SYVN1 ubiquitin ligase)
- TTC33 (tetratricopeptide repeat domain 33)
- HNRNPUL2 (heterogeneous nuclear ribonucleoprotein U like 2)
- PABIR3 (PABIR family member 3)
- CIAO1 (cytosolic iron-sulfur assembly component 1)
- LRRTM4 (leucine rich repeat transmembrane neuronal 4)
- NHERF2 (NHERF family PDZ scaffold protein 2)
- RABGGTA (Rab geranylgeranyltransferase subunit alpha)
- RAI2 (retinoic acid induced 2)
- TMPRSS5 (transmembrane serine protease 5)
- IQCB1 (IQ motif containing B1)
- PRPF8 (pre-mRNA processing factor 8)
- APOBEC3G (apolipoprotein B mRNA editing enzyme catalytic subunit 3G)
- SMPD4 (sphingomyelin phosphodiesterase 4)
- GNPDA2 (glucosamine-6-phosphate deaminase 2)
- MZT2B (mitotic spindle organizing protein 2B)
- RC3H2 (ring finger and CCCH-type domains 2)
- PPIL2 (peptidylprolyl isomerase like 2)
- SEC31A (SEC31 homolog A, COPII component)
- NNT (nicotinamide nucleotide transhydrogenase)
- CPSF2 (cleavage and polyadenylation specific factor 2)
- MIB1 (MIB E3 ubiquitin protein ligase 1)
- MSRB2 (methionine sulfoxide reductase B2)
- TMEM161A (transmembrane protein 161A)
- RIPK4 (receptor interacting serine/threonine kinase 4)
- MSRB1 (methionine sulfoxide reductase B1)
- STXBP5 (syntaxin binding protein 5)
- MANEA (mannosidase endo-alpha)
- KLF12 (KLF transcription factor 12)
- BEAN1 (brain expressed associated with NEDD4 1)
- ARMC8 (armadillo repeat containing 8)
- BMAL2 (basic helix-loop-helix ARNT like 2)
- RAB5B (RAB5B, member RAS oncogene family)
- VAPB (VAMP associated protein B and C)
- TAOK2 (TAO kinase 2)
- FA2H (fatty acid 2-hydroxylase)
- PKD1L1 (polycystin 1 like 1, transient receptor potential channel interacting)
- TOX (thymocyte selection associated high mobility group box)
- TUSC3 (tumor suppressor candidate 3)
- PSMB4 (proteasome 20S subunit beta 4)
- ABL1 (ABL proto-oncogene 1, non-receptor tyrosine kinase)
- TGFB2 (transforming growth factor beta 2)
- AGPAT1 (1-acylglycerol-3-phosphate O-acyltransferase 1)
- LIMD1 (LIM domain containing 1)
- TULP3 (TUB like protein 3)
- TIMM17B (translocase of inner mitochondrial membrane 17B)
- ZNF740 (zinc finger protein 740)
- WBP1 (WW domain binding protein 1)
- ABLIM2 (actin binding LIM protein family member 2)
- POLE4 (DNA polymerase epsilon 4, accessory subunit)
- SGPP2 (sphingosine-1-phosphate phosphatase 2)
- FNTB (farnesyltransferase, CAAX box, subunit beta)
- LRATD2 (LRAT domain containing 2)
- KCTD21 (potassium channel tetramerization domain containing 21)
- SPC25 (SPC25 component of NDC80 kinetochore complex)
- WDR36 (WD repeat domain 36)
- ZNF334 (zinc finger protein 334)
- ATE1 (arginyltransferase 1)
- ANKDD1B (ankyrin repeat and death domain containing 1B)
